# DQX1

Organism: Homo sapiens
Source: CM4AI KOLF21J CRISPRi Gene Perturbation Atlas, Harmonizome

Up-regulated genes (219):
ABCD2, ACOX2, ACSL4, ADAD2, ADSS2, AGL, AKR7A3, AMER3, ANKRD61, ANLN, ANXA11, APBB1IP, AQP1, ARHGAP15, ARHGEF33, ARL14EPL, ARR3, ASAH2, ASB12, ASRGL1, ATP13A4, ATP5MC3, ATP9A, BCAS1, BHLHA9,
BSX, BTNL3, C7orf57, CAB39L, CALCA, CAMK2A, CARD18, CASP4, CASP5, CASQ1, CATSPER3, CCN5, CCNI2, CD300LF, CD8B2, CDK20, CEACAM16, CFAP107, CFAP157, CH25H, CHRD, CPA4, CTAGE4, CXCR4, CYP3A4,
DCST1, DEAF1, DEFA5, DEFB134, DOLPP1, DSG1, DTD1, DUSP11, ECM1, EGR4, EIF2S3B, EMP1, ENDOU, EPO, ERMN, ERP27, EVL, FAM153A, FAM228A, FBXL22, FEM1C, FGF6, FMO1, FPR2, FRG2C,
FXYD2, GALNT5, GATAD1, GC, GDF10, GH2, GJC2, GOLGA6C, GPR20, GPS2, GPX2, GRIA2, GSTZ1, H2BC1, H2BC3, H2BW2, HES3, HMGB4, HPGDS, IFNE, IL18, IQCH, ISL1, ITGAM, ITGB7,
KCNE2, KCNK7, KRAS, KRT81, LCA5, LOC124904411, LOXL1, LY86, LYNX1, MAEL, MAGED4, MAP3K19, MGARP, MINDY4B, MPRIP, MTNR1B, MUC20, MYEOV, NCAM1, NPR3, NT5C1A, NTSR2, NWD1, OR14A16, OR2A42,
OR2J3, OR5A2, OR9A2, OR9H1, OR9Q1, OSGIN1, OST4, OTOR, P2RX6, PAGE4, PARD6G, PASD1, PCDHGA7, PEAK3, PERM1, PFN1, PHOSPHO1, PI4K2B, PLA2G10, PLET1, PNO1, PNPLA1, PPIB, PPP1R14A, PRR4,
PRSS41, PTGFR, RAB44, RAD51AP2, RAET1E, RANBP1, RBBP8NL, REN, REP15, RFX6, RHEX, RP1, RPL30, RPL7A, RRAD, SAMD9, SCG2, SEC11C, SEPTIN2, SERPIND1, SFT2D1, SGK2, SHISA3, SLC22A10, SLC25A31,
SLC35G5, SLC36A2, SLC46A2, SLCO1C1, SMG5, SMLR1, SMPDL3B, SPDYE6, SPEM1, SPI1, SPMIP9, SPRR2F, SRP9, STX17, SUN5, TAL2, TBX3, TCP11, TFB1M, TGM5, THEMIS, TLR6, TMEM150C, TMEM217, TMEM236,
TPTE, TREH, TREML1, TSPAN31, TTI2, TUBB8, TWIST1, UCN, UGT1A10, UPK3A, UQCC4, VIT, WDHD1, ZAR1, ZNF282, ZNF404, ZNF761, ZNF799, ZNRD2
